Gene set: CPC004 HCC515 24H-benzopurpurin (b)-10.0
Species: Homo sapiens
Database: Enrichr library LINCS L1000 Chem Pert
Set type: genes differentially expressed after treatment with a drug or compound
Resource: https://clue.io/

Up-regulated or higher (120):
- ARHGAP22 (Rho GTPase activating protein 22)
- ITCH (itchy E3 ubiquitin protein ligase)
- KIF22 (kinesin family member 22)
- TJAP1 (tight junction associated protein 1)
- CADM4 (cell adhesion molecule 4)
- PNP (purine nucleoside phosphorylase)
- IPO9 (importin 9)
- HSPA13 (heat shock protein family A (Hsp70) member 13)
- ITGA8 (integrin subunit alpha 8)
- PEBP1 (phosphatidylethanolamine binding protein 1)
- POU4F2 (POU class 4 homeobox 2)
- ABCA6 (ATP binding cassette subfamily A member 6)
- PRKX (protein kinase cAMP-dependent X-linked catalytic subunit)
- TALDO1 (transaldolase 1)
- TCF12 (transcription factor 12)
- PGAM1 (phosphoglycerate mutase 1)
- ASB8 (ankyrin repeat and SOCS box containing 8)
- ABCC6 (ATP binding cassette subfamily C member 6)
- PITX3 (paired like homeodomain 3)
- BCL7C (BAF chromatin remodeling complex subunit BCL7C)
- CLCN3 (Cl-/H+ antiporter 3)
- NPR2 (natriuretic peptide receptor 2)
- ALDH3A1 (aldehyde dehydrogenase 3 family member A1)
- GNAI1 (G protein subunit alpha i1)
- PPP1R14B (protein phosphatase 1 regulatory inhibitor subunit 14B)
- ORC1 (origin recognition complex subunit 1)
- SYTL2 (synaptotagmin like 2)
- RGS9 (regulator of G protein signaling 9)
- SOS2 (SOS Ras/Rho guanine nucleotide exchange factor 2)
- TGFB3 (transforming growth factor beta 3)
- MYCBP2 (MYC binding protein 2)
- OGT (O-linked N-acetylglucosamine (GlcNAc) transferase)
- C1QB (complement C1q B chain)
- DECR2 (2,4-dienoyl-CoA reductase 2)
- IMPG1 (interphotoreceptor matrix proteoglycan 1)
- STUM (stum, mechanosensory transduction mediator homolog)
- CRBN (cereblon)
- OR10J1 (olfactory receptor family 10 subfamily J member 1)
- ATP6V0A1 (ATPase H+ transporting V0 subunit a1)
- CHAC1 (ChaC glutathione specific gamma-glutamylcyclotransferase 1)
- SNX11 (sorting nexin 11)
- HUS1 (HUS1 checkpoint clamp component)
- ANXA2P1 (annexin A2 pseudogene 1)
- RBPMS (RNA binding protein, mRNA processing factor)
- IGHM (immunoglobulin heavy constant mu)
- DLD (dihydrolipoamide dehydrogenase)
- YME1L1 (YME1 like 1 ATPase)
- PKLR (pyruvate kinase L/R)
- NRXN2 (neurexin 2)
- JPT2 (Jupiter microtubule associated homolog 2)
- MAPK1IP1L (mitogen-activated protein kinase 1 interacting protein 1 like)
- DBI (diazepam binding inhibitor, acyl-CoA binding protein)
- NSDHL (NAD(P) dependent 3-beta-hydroxysteroid dehydrogenase NSDHL)
- IL12A (interleukin 12A)
- XPNPEP1 (X-prolyl aminopeptidase 1)
- BTG1 (BTG anti-proliferation factor 1)
- ABHD6 (abhydrolase domain containing 6, acylglycerol lipase)
- DNAAF11 (dynein axonemal assembly factor 11)
- KCNJ5 (potassium inwardly rectifying channel subfamily J member 5)
- ZKSCAN4 (zinc finger with KRAB and SCAN domains 4)
- H2BC4 (H2B clustered histone 4)
- MARS1 (methionyl-tRNA synthetase 1)
- RFX1 (regulatory factor X1)
- TAF1A (TATA-box binding protein associated factor, RNA polymerase I subunit A)
- ASB4 (ankyrin repeat and SOCS box containing 4)
- EI24 (EI24 autophagy associated transmembrane protein)
- NQO2 (N-ribosyldihydronicotinamide:quinone dehydrogenase 2)
- MLNR (motilin receptor)
- POLR2I (RNA polymerase II subunit I)
- RB1 (RB transcriptional corepressor 1)
- CXCR4 (C-X-C motif chemokine receptor 4)
- PCBD1 (pterin-4 alpha-carbinolamine dehydratase 1)
- TANC2 (tetratricopeptide repeat, ankyrin repeat and coiled-coil containing 2)
- ALOX5AP (arachidonate 5-lipoxygenase activating protein)
- KLHL35 (kelch like family member 35)
- GRK6 (G protein-coupled receptor kinase 6)
- PRNP (prion protein (Kanno blood group))
- TBC1D1 (TBC1 domain family member 1)
- KDM3A (lysine demethylase 3A)
- LY75 (lymphocyte antigen 75)
- CPSF4 (cleavage and polyadenylation specific factor 4)
- MAN2B1 (mannosidase alpha class 2B member 1)
- NPRL3 (NPR3 like, GATOR1 complex subunit)
- CCND2 (cyclin D2)
- DEFB1 (defensin beta 1)
- ARHGAP19 (Rho GTPase activating protein 19)
- CREB1 (cAMP responsive element binding protein 1)
- ETS1 (ETS proto-oncogene 1, transcription factor)
- FMO5 (flavin containing dimethylaniline monoxygenase 5)
- KRT5 (keratin 5)
- SRCAP (Snf2 related CREBBP activator protein)
- TDRD3 (tudor domain containing 3)
- HNRNPH2 (heterogeneous nuclear ribonucleoprotein H2)
- NEU2 (neuraminidase 2)
- PSORS1C2 (psoriasis susceptibility 1 candidate 2)
- DNMT1 (DNA methyltransferase 1)
- EDA2R (ectodysplasin A2 receptor)
- C1QA (complement C1q A chain)
- CCKAR (cholecystokinin A receptor)
- ANXA2P2 (annexin A2 pseudogene 2)
- MYO1F (myosin IF)
- TCTN1 (tectonic family member 1)
- INTS9 (integrator complex subunit 9)
- DYNC1LI2 (dynein cytoplasmic 1 light intermediate chain 2)
- IGKC (immunoglobulin kappa constant)
- HUNK (hormonally up-regulated Neu-associated kinase)
- WASHC3 (WASH complex subunit 3)
- ITPKC (inositol-trisphosphate 3-kinase C)
- NCR1 (natural cytotoxicity triggering receptor 1)
- KLHL9 (kelch like family member 9)
- TXNRD1 (thioredoxin reductase 1)
- ACTL7A (actin like 7A)
- RPS6KB1 (ribosomal protein S6 kinase B1)
- HAUS5 (HAUS augmin like complex subunit 5)
- GNG5 (G protein subunit gamma 5)
- ABCB6 (ATP binding cassette subfamily B member 6 (LAN blood group))
- C2CD5 (C2 calcium dependent domain containing 5)
- CCKBR (cholecystokinin B receptor)
- FAM234B (family with sequence similarity 234 member B)
- CPD (carboxypeptidase D)

Down-regulated or lower (60):
ACSBG1, ACYP2, ADAMTS12, ADAMTS2, ADCK2, APRT, ARFRP1, ARL2BP, ARL3, ARL4C, ASAP3, ATP2C1, ATP6V1E1, BABAM2, BCAT1, BCAT2, BMX, CACNB1, CASP10, CDC14A, COL8A1, CPNE6, CPS1, CPS1-IT1, CRB1,
CREBBP, CRHR2, CSNK1A1, DKC1, DNAJC4, DPYD, DRD1, EDNRA, EML3, ETS2, FGFR2, GFPT1, GOLGB1, GPATCH8, GREM2, GSDME, GTF3C2, GYG2, HCN2, HHEX, HIKESHI, HOXA6, HPCAL4, MISP, NAV2,
NXT1, PPIG, RASGRF1, SPR, WDR83OS, ZNF287, ZNF821, ZNF83, ZNF862, ZNF91
